Organism: Homo sapiens
Source: Harmonizome dataset Carcinogenome Chemical Perturbation Carcinogenicity Signatures
Set type: small molecule perturbation
Association: gene-small molecule perturbation associations by differential expression of gene following small molecule perturbation
Measurement: gene expression by L1000 assay

Increased expression (1000):
LGMN, COMP, SLC5A6, C5, APOE, LYN, MEF2C, SPAG4, TLR4, VAV3, MINDY1, SYTL3, EAPP, CHRNA9, ABHD6, SLC5A7, NFKBIE, LY6G5C, KIT, PIK3C3, DYRK3, SMNDC1, ITGAX, CADM1, LRCH1,
APBB2, CHST10, ADPRH, WIF1, ARB2A, STAT5B, ZNF589, ADCYAP1R1, PRRG3, DCHS2, TIMP2, POM121L2, TEC, LHX3, SYN1, PHLPP1, TMEM101, HTR1F, SIDT1, KCNJ9, OR10H3, USP2, KRT33B, MAP3K19, GABRA1,
PLEKHG5, ABCC2, MERTK, SPDEF, PARD6B, PIGZ, SYK, CLCN2, WNT3, SCN10A, RELB, GSTM5, CTSO, SLC30A10, PMFBP1, IGFBP3, PRDM5, OR5I1, TXNL1, IL20RA, CD3E, DLX5, CTNNA2, KRTAP5-2, SNAP25,
CHRM5, CXCL2, IKBKE, PSORS1C2, RAP1GAP, EFR3B, PDE6A, CCDC177, UPK2, DENND1C, ODAD2, ASCL3, LAG3, FAM107A, LSP1, HTR1B, AGRP, ERN1, GABRB2, TBPL1, GHRHR, RCVRN, ST3GAL5, TSPO2, EPB41L5,
SLC22A14, NEU3, KCNA10, DYNC1I1, ACSL5, PLPP6, CA7, ZNF124, MAP2K6, NR3C1, CHRM4, PGPEP1, INCENP, DGKG, CDON, SOX2, SLC35G2, DFFB, RAB20, GPR31, SLC24A4, MTMR10, LONRF3, HBA1, KCNMB1,
TERT, SIGLEC9, LGALS14, PLSCR1, MMP26, BMP4, NPY4R2, SHOX, KCNA1, CA8, CEACAM4, DRD5, WDR25, AGR2, IL21, KRT9, KLHL29, GNG13, TPO, SH2D2A, PPARG, KCTD11, SLC16A10, KCNC1, CNRIP1,
CRHR2, GPRASP1, PI15, CXCR4, AMACR, FMO5, TAS2R4, RAB21, SIPA1L1, RGS7, DENND2D, CWF19L1, OR1G1, RUNX2, SOX21, FCAR, CACNB4, SMIM8, TEX28, DCAF4, FGF6, ZNF507, DOCK5, DEPTOR, PRKCE,
PRH1-TAS2R14, CUEDC1, CCL16, NAP1L3, FCGR3B, CST7, RGSL1, CST4, NAA11, CNGA1, LOC107985101, GABRA4, ZFP91, LIMS1, GUCA2A, TAS2R13, EPCIP, CFAP74, FOXH1, AFF2, DNAH3, KLHL35, MS4A12, LCT, ARHGAP26,
CLEC5A, RORB, PCDHB1, AGAP1, MELTF, CA5A, SPATA31A3, ALDH1L1, CDH20, SLC47A1, SCN3B, OPN1SW, MAST2, MDM4, RASA4B, BTNL3, TMBIM4, RSPH6A, NTN1, KRTAP2-3, SEMA7A, SERPINA3, KLF15, INO80D, CACNG1,
ADAM20, SLC4A4, KRT83, SLC9A3, GRPR, KCNJ10, RYR3, FZD1, RIMS1, TCP10L, ATP1B2, KRT38, TMEM151B, NME8, ZNF548, SYNE1, LCK, HYDIN, TET3, SLC5A2, STXBP6, IL22, CASP2, CHMP6, TEX13B,
NEUROD4, FPR3, MYH11, ZNF221, SIGLEC5, THRB, SSBP3, KPLCE, ZIC4, PRKCQ, NME5, EEF1AKMT3, KDM5A, STK10, ABI3BP, ZNF154, DGKI, CIB2, MGAM2, ZBTB38, CCN3, MYOC, ST8SIA4, APOA2, KRT36,
ANKRD34C, SLC1A4, GALR3, LCP2, HS6ST1, ATL2, PSG7, MS4A5, SLCO1C1, ADORA3, CD37, GATA3, CIBAR1, MTM1, ATG10, OVGP1, NR1D2, GPR12, MAGT1, INSL5, FOS, TNFSF8, ZNF552, ATP2C1, HOXA2,
RLBP1, GPR21, FBXW10B, DKK4, CLEC4E, BRS3, HYAL4, LRRC32, MOAP1, TAAR2, GTF2IRD2B, CMKLR1, RASGRF1, CEND1, GPR45, ACTR8, GRM2, ARHGAP15, SUV39H1, OR2S2, NXPH3, ARAP3, TRHR, KCNH4, ZC3H4,
CRB1, RBM48, OR10J1, PKIG, OR52A1, GPR50, DLX6, IL19, DPP6, NTSR2, PXMP4, MAP7, IFNA10, EEF2KMT, ALKBH1, GPR52, PTGIR, CAMK2A, PACRG, EYA3, TLK2, FAM76A, HDAC11, TULP2, APOL5,
DNAJA4, MPP2, TOPBP1, GABRB1, DRP2, APOC1, TRAIP, SRPK1, CEP72, METTL2A, ATF7, TESPA1, TF, SLC17A4, NEUROD2, PGBD5, CHRNA3, FN3K, SIRPB1, RHBG, SLC37A4, WNT16, P2RY6, USP29, CRYZ,
MAPKAPK5, CAMKMT, PGLYRP4, PDE12, CHRND, PHKG1, GLRA2, FKBP14, FOXA2, GABRA6, TCF7, FGF22, KLRC3, HTR3A, FCN1, ADAM30, CYP2J2, LAIR2, A1CF, GRM1, POPDC2, RGN, EDA2R, OSBPL7, OR1A2,
CCKAR, TOPORS, KCNC3, KCNE1, KMT2D, CYRIB, CDH2, PLEKHA2, CCNT1, AGPAT3, KLHL11, CALCRL, GNGT2, AZIN1, SV2A, ADGRG3, SALL1, PLA2G5, IDE, GML, ABHD14A, ZKSCAN8, TBP, FGL1, PTCD2,
ZP2, TP53RK, TG, CETN1, GPR22, MYH7B, PRRX1, CERK, PIK3R5, OVOL3, EYA1, KLRG1, LOC102725023, SLC17A1, IFNA7, RSPH14, BZW2, GPR75, ATP10A, ACTL7A, CNTNAP1, TDRKH, PCDHA6, OR12D3, KCND1,
TMLHE, CST8, GPR3, HPCAL4, SH3GL3, SNX7, KCNJ12, MPIG6B, NPAP1, FOXD2, GATM, APOH, GABRQ, PSTPIP1, SASH3, ABCA6, NTNG2, BEST2, TBX21, ENTREP1, LGALS12, ASTN1, RBBP5, BTN1A1, STAT5A,
ADAM22, HUS1, AMT, MRLN, P2RY4, TSPAN32, KIR3DL3, GABBR2, ELMO1, RPE65, BSN, MED31, SH2D1A, ZNF549, KLHL26, HAPLN2, MYO16, TCEANC2, ZNF835, PER2, AGO4, DNMT3A, FAM8A1, CD1B, SMG1,
TLR1, CDCA4, ASB4, NOCT, MYL9, GFRA4, ATP1A2, HEYL, PRDM14, PHYHIP, ADAMTS6, FAM20B, TESK2, SMIM41, GPR19, KIF5A, CSH2, DYRK1A, MRPL44, CER1, KLRD1, B4GALT6, G6PC2, SIX6, SEPSECS,
GAN, LOC107987479, ITIH4, LARS1, DNAJC22, SGCB, RNF122, ATP6V1G2, EFCC1, HSD17B3, SMCP, CA4, KLHL3, RELN, DIS3, BMP15, NIPSNAP3B, CA5B, CRYGA, SRFBP1, SLC1A3, MYOZ3, PCDHGA10, OR7A5, DAO,
DNAI4, WWOX, CYP27A1, CRYBA4, CTSS, SGK3, CNTFR, SLC26A2, EMILIN2, INSL6, SMARCA1, SMAP1, PTPRN2, NRXN3, AQP9, PGR, OR1D2, PTPN7, CCDC170, PTPRD, DLGAP1, CPB2, LUZP4, TREX2, GJB4,
MEPE, GPR173, CXCR1, APOC2, GNA14, PRAMEF26, SNAP91, KCNA3, CTLA4, SLCO2A1, OCM2, MAGIX, DIXDC1, HOXA4, VPS33A, AMHR2, CUL3, CCDC30, PREB, ADTRP, KCNAB1, RIC3, SLC25A14, OR2F1, RHOH,
MMP24, PDZD7, PRR3, C2CD2, TSHB, NSD3, SMAD7, TTPA, OLR1, CNTNAP2, ITIH2, PAGE4, NUDT11, HCN4, PDE6B, VPS50, ABCG1, RNASEL, CNTNAP3B, SCN2A, TAS2R3, ZNF222, GPX5, SPATA17, TESC,
CDADC1, HIP1, NSUN7, PTPRJ, SLC12A5, CCR1, TREM1, TRPM6, MC2R, LY86, PFKFB1, PAX7, SLC5A4, ST3GAL2, TSHR, KCNJ14, FSHB, NRG2, CPQ, SLC10A3, CAMK1G, LRRTM2, DCAF1, SPIN2A, PTGIS,
ERCC4, AGGF1, LOC124906280, CD160, HIVEP3, PROX1, AVPR1B, CFAP73, PARM1, HIF1A, PAH, ZNF816, CCNK, MTSS2, NMBR, CCL15, EDAR, SP4, NANOS1, CALCR, URB1, ABCB1, PSG11, HOXB8, CINP,
POLI, FRRS1L, APOB, CCL1, CHP2, BMP8A, AKAP5, TMEM143, PIWIL2, GFRA3, BEGAIN, CA14, AXL, UNC5C, RFX1, TAF4B, NRL, SPATA2, TSNAXIP1, WIPF1, TRMT9B, PDE11A, PLA2G2E, GRIN2B, NCR1,
CPEB1, PLAG1, ADH1A, TRPM8, VNN2, CLCN5, TNFRSF11B, USP27X, FGB, IKZF1, SLC10A1, PHEX, PGCKA1, VPS11, CCDC87, HERC3, GPATCH2L, OMP, SCAF8, SNAI1, RBPJL, SERPINA5, IKZF2, GJA5, GSTA3,
TFDP3, ADAM11, DDN, LOC124906741, RAB15, FSHR, PRAMEF13, GNL3L, CD5, CDO1, TSPAN5, GAS7, ALOXE3, RAP1A, NPPB, ZNF747, OR1D4, BMP10, CCDC33, GRID2, TBX4, FRMD1, AP3S1, LOC128966601, TMC7,
RASL10A, PCDHA2, OR2C1, FGA, ATP6V0A1, LGI1, CRCP, OGFOD1, HNRNPCL1, VIPR2, EDDM3B, PACC1, PRKG1, ST8SIA3, SCHIP1, DAND5, KCTD5, SULT1B1, PRAMEF12, EFR3A, B3GALT5, FYN, DPM1, FAM124B, JAM3,
FSCN2, GSTT4, FGF20, DIPK2B, STAM2, MFF, EBAG9, SLC66A3, TBL1Y, RIPPLY2-CYB5R4, MCM9, RNASEH2B, SPRY1, YWHAH, GGH, SERPINA1, SSH1, OR7A17, PID1, SPART, DTNB, BCAN, SLC6A7, DNAJB14, CALY,
NOD2, EPHA4, HTR3B, DEPDC5, LGI2, RORC, CCDC92, KLF9, AQP8, CABP5, TSPAN31, OBP2B, ZNF669, ANGPT4, ACVR2B, CD8B, SLC6A5, ABCA1, ASGR1, CNTN2, IL5RA, IFNA16, PJA2, MKNK1, ATXN7L1,
PTPN4, KRT37, IL4, CHRNB4, JHY, ACR, DSCAM, CACNG2, IL2RG, LY9, WDR48, CD40LG, AGTR2, TRMT11, PPP2R2B, HCRT, SYN3, CCDC82, SMAD4, AKT3, NIPAL2, KCNIP1, KISS1, POLR1B, DACT1,
ADA2, CHRNB3, SERPINC1, TSPYL1, IHH, LAGE3, FSCN3, GJD2, LILRB1, LINC02210-CRHR1, PFKFB2, INPP4A, PPP1R17, ITGA10, EPHB1, SIGLEC7, ARR3, HGH1, SSTR4, ACSS3, FBXO41, SYT13, TACR3, MTNR1A, PLA2G7,
CPED1, CDX4, LGALS13, PYGM, H2BC6, ITGB1BP2, FGF8, NTRK2, DNAH2, AMOT, DUSP21, OR1E2, CDK5R1, PHAF1, IGSF6, NECAB2, CBX2, TTLL4, CTNNA3, LECT2, AKT2, LYZL6, FOXE3, BEND5, CRHBP,
DNAH7, GCM1, NT5M, RNF111, EPS15L1, HROB, AKAP3, GNG4, CASP10, ITGA1, ARSF, SIRT4, PCDH12, KCNE2, C4BPA, ADGRE5, CHRM2, SYN2, OR3A3, NRXN1, KLK14, UFL1, SUV39H2, OR10H2, CNGA3,
SCGB1A1, PDK3, NPHS2, BICC1, TAS2R1, SCN8A, MASP2, PRR14L, CYP7B1, ALX4, SPATA6, TENT5C, ETV3, GAL3ST4, IQSEC3, IRF2, IGSF1, ACSL6, P2RX6, ART3, KLRC1, KIR2DS4, PPP1R37, MCHR1, PLN,
CD28, LOC124900193, CEACAM21, IAPP, P2RY14, SCARF1, ASGR2, AOC2, NR2E1, CHRNA2, TTC21B, CHIA, CLXN, TLX3, MARCHF3, KCNC4, TSSK1B, CACNA1E, PYHIN1, AQP6, HTR1D, PRAMEF10, ST3GAL6, GOLGA6B, RDH8,
ZNF34, GZMH, ALDH1A1, PKDREJ, PLSCR2, OR2J3, TRPM3, ARHGEF38, TRIM13, ACRV1, MYOZ2, PAPPA2, OLAH, ZEB2, DNAAF8, ZNF235, CTXND1, COL11A2, VEGFD, PADI2, GUCA2B, KIR3DL2, IL7, PKLR, ZNF142

Decreased expression (328):
KRT14, TSPAN4, FPGS, NLRP4, HMG20B, ETFB, TUBA4A, PSMD2, NUP85, MT1X, CD320, TNIP1, AKT1, DDIT4, C2CD5, KIF14, MT2A, PLOD3, UQCR10, POLR2I, TES, STUB1, AKR7A2, PLCB3, INTS3,
BABAM1, PACSIN2, NDUFS2, MSMO1, COLGALT1, CDC25B, OXA1L, JPT1, ECH1, CD81, LAP3, MRPS16, CHIC2, TGM1, PSMD8, SMARCD2, POLD4, MVP, WASF2, MISP, LRP10, GNAI2, TKT, CD151, FABP5,
S100A8, CDR2L, PFN1, SGK1, DNM1L, MAPK13, HSPB1, KRT16, DDRGK1, NUDC, ANXA2, FAH, CAPNS1, PCNA, SKIC2, ZNF146, NMU, PLK1, NFKBIA, COX8A, SPRR1A, SH3D19, JUP, CARHSP1, HSD17B10,
LIG4, CEBPA, TSPAN3, NDUFV1, MORC2, SPRR1B, SHMT2, C1QBP, ATP6V0B, WDR18, RABAC1, NT5C, POLR2E, XPNPEP1, S100A14, VPS28, PPP4C, TUBB6, LRPAP1, TRIP10, OAZ1, PUF60, TUFM, UBE3C, PIEZO1,
PLXNB2, APEX1, ENOPH1, ESYT1, ACOT9, NXN, LSM7, YARS2, PSMD3, LOC112694756, DYNLT3, NPDC1, PTOV1, SLC1A5, ETHE1, SPRR2B, DDTL, GPX4, PPL, TSPO, ITFG1, POLR2L, ARFIP2, ATF4, TMEM134,
PANK2, ACTN4, LGALS7B, AARS1, HRAS, CDC20, EPHA2, KRT17, TWF2, AQP3, VAT1, KXD1, PRMT5, ATP5PD, HYAL2, KRT5, MDFI, UQCRC1, PTPN13, ERP29, CBR1, TSR3, SORBS3, NDUFS8, ATAD3A,
ZZZ3, YIF1A, MRPS2, CHMP7, DNAJA3, TIMM13, MPST, NIPSNAP1, HAX1, TAX1BP3, TBCB, LTBR, CLOCK, MVD, TIMM10, POLR3E, RTL10, UQCR11, BOLA2B, SGTA, BCKDK, EPHB4, FASTKD5, NOP56, LSM4,
NCAPD2, CTNND1, SEC61A1, BRMS1L, GNB2, AMDHD2, COG4, ANXA8L1, MGAT4B, IDH3B, MAVS, RNPEP, MID1IP1, TIMM9, GIPC1, CSTF3, DNAJB1, RCC1, IRF3, KIF20A, KIF2C, MYDGF, DDB2, GFUS, ATRAID,
MAP3K6, PYCR1, RANGAP1, THOP1, CTDNEP1, GPS1, KRT6A, ZBED2, B4GALT2, SEC24C, H1-10, ECSIT, ABCF3, RBM4, KRT6B, GRWD1, STIP1, NDUFS7, HDAC7, PRRG1, RHCG, HAUS4, SH3GL1, TBC1D10C, MEX3D,
PHGDH, CHMP1A, BFAR, BORCS6, AURKB, EIF4G1, TRAPPC3, GSTP1, NADSYN1, CABIN1, SLC25A11, HNRNPM, MT1G, TM9SF3, PES1, CCNL2, CCND3, FDXR, RAB38, RNF187, PARN, SDHB, PSME2, SUPT5H, PDLIM2,
NETO2, S100A9, PARP1, GYS1, FSTL3, PGLS, LAMB3, UBA1, KHDC4, FGFBP1, FDFT1, SLC25A1, IPPK, PSMB5, C1QB, DVL2, PSMB4, ZNF593, MTCH2, BLVRB, HSPD1, TMEM147, SSNA1, BCL2L2, CLCA2,
TOP6BL, NME2, COL17A1, MT1H, LASP1, RBM42, PTBP1, ARL6IP4, TSPAN15, PPP1R14B, CCNG2, ARMC6, MTX2, SMG5, PNPLA2, GRN, COPB1, CIRBP, TRIM28, CSNK1G2, EXOSC8, ITGAE, TALDO1, FLNA, SERPINH1,
BANK1, CDC42BPB, CHTOP, ARPP19, HELZ, NTHL1, MED15, CDCA8, SPG7, ITPA, LSM8, PHB2, FXR2, PDXDC1, ZC3H7A, FASTK, LAMTOR2, RNF126, METTL17, SCARB1, MRPL23, CREB1, SCAP, LYPD3, STXBP1,
HMOX1, COG7, OVOL2

Gene set: CRCGN016_MCF10A.TP53.M_24H:O18
cyanazine 10.93 um perturbation at 24 h in MCF10A.TP53.M (Carcinogenome)
